Gene set: GSE172490_4_v_1_junb_mouse
Species: Mus musculus (genes given as human orthologs)
Database: Harmonizome dataset RummaGEO Gene Perturbation Signatures
Description: th1 wt strain c57bl/6 junbfl/fl polarizing condition naive cd4+ cells splenocytes vs th2 ko strain c57bl/6 junbfl/flcd4cre polarizing condition naive cd4+ cells splenocytes (RummaGEO, )
Study: GSE172490
Link: https://rummageo.com/term-search?q=GSE172490
Set type: gene perturbation
Association: gene-gene perturbation associations by differential expression of genes across RNA-seq samples from NCBI GEO
Measurement: gene expression by RNA-seq

Increased expression (14):
- MARCHF10 (membrane associated ring-CH-type finger 10)
- PLEKHF1 (pleckstrin homology and FYVE domain containing 1)
- SLC25A12 (solute carrier family 25 member 12)
- CACNG8 (calcium voltage-gated channel auxiliary subunit gamma 8)
- LRRC1 (leucine rich repeat containing 1)
- TMEM43 (transmembrane protein 43)
- ZNF768 (zinc finger protein 768)
- STAT5A (signal transducer and activator of transcription 5A)
- BATF (basic leucine zipper ATF-like transcription factor)
- GFI1 (growth factor independent 1 transcriptional repressor)
- CALCRL (calcitonin receptor like receptor)
- RAD23B (RAD23 nucleotide excision repair protein B)
- MINAR1 (membrane integral NOTCH2 associated receptor 1)
- HPX (hemopexin)

Decreased expression (17):
ADAM19 CD164 CD80 CNIH3 COBLL1 CYLD DGAT2L6 ESYT2 IGF2R IPCEF1 MGAT5 SEPTIN6 SH3RF1 TMEM35A TMEM65 TNKS2 TSPAN2
